Organism: Homo sapiens
Source: Harmonizome dataset Carcinogenome Chemical Perturbation Carcinogenicity Signatures
Set type: small molecule perturbation
Association: gene-small molecule perturbation associations by differential expression of gene following small molecule perturbation
Measurement: gene expression by L1000 assay

Increased expression (51):
TIPARP, SQSTM1, IER3, DNAJB2, ABL1, PNKP, ADGRE5, DUSP4, DYNC1I2, VAT1, HMOX1, SNX11, MVP, SERPINE1, LRP10, SLC61A1, FHL2, C2CD2, NAGK, KCTD5, UBQLN2, RRAGC, TNIP1, H2BC21, DUSP5,
CLTC, TMEM40, CTSA, RHOG, VPS37B, PGPEP1, ARL8B, RASAL2, WASHC5, CDCP1, PSEN2, TOM1, NOP53, VEGFC, CD63, PPP1R11, EFL1, GPR137B, CACFD1, TRIP4, ATP6AP1, POLD4, SPSB3, TMBIM1, SLC37A4,
ARHGEF18

Decreased expression (97):
- PCCB (propionyl-CoA carboxylase subunit beta)
- CCNB1 (cyclin B1)
- TOP2A (DNA topoisomerase II alpha)
- MELK (maternal embryonic leucine zipper kinase)
- CDC20 (cell division cycle 20)
- CDK1 (cyclin dependent kinase 1)
- PCNA (proliferating cell nuclear antigen)
- BAG3 (BAG cochaperone 3)
- CCNB2 (cyclin B2)
- MAD2L1 (mitotic arrest deficient 2 like 1)
- BIRC5 (baculoviral IAP repeat containing 5)
- HMMR (hyaluronan mediated motility receptor)
- KIF18B (kinesin family member 18B)
- KIF14 (kinesin family member 14)
- PBK (PDZ binding kinase)
- CENPA (centromere protein A)
- UBE2C (ubiquitin conjugating enzyme E2 C)
- KIF15 (kinesin family member 15)
- MRPS27 (mitochondrial ribosomal protein S27)
- RRM2 (ribonucleotide reductase regulatory subunit M2)
- KIF11 (kinesin family member 11)
- CCNA2 (cyclin A2)
- NUSAP1 (nucleolar and spindle associated protein 1)
- CRYZ (crystallin zeta)
- SPDL1 (spindle apparatus coiled-coil protein 1)
- HMGB2 (high mobility group box 2)
- RPA3 (replication protein A3)
- TCTA (T cell leukemia translocation altered)
- ORC6 (origin recognition complex subunit 6)
- CDKN3 (cyclin dependent kinase inhibitor 3)
- DLGAP5 (DLG associated protein 5)
- GINS1 (GINS complex subunit 1)
- H2AX (H2A.X variant histone)
- FAM216A (family with sequence similarity 216 member A)
- GINS2 (GINS complex subunit 2)
- ASPM (assembly factor for spindle microtubules)
- PIMREG (PICALM interacting mitotic regulator)
- CDC25B (cell division cycle 25B)
- EZH2 (enhancer of zeste 2 polycomb repressive complex 2 subunit)
- AGPAT5 (1-acylglycerol-3-phosphate O-acyltransferase 5)
- SESN1 (sestrin 1)
- PTTG1 (PTTG1 regulator of sister chromatid separation, securin)
- VRK1 (VRK serine/threonine kinase 1)
- EXO1 (exonuclease 1)
- CKAP2 (cytoskeleton associated protein 2)
- KIF4A (kinesin family member 4A)
- TTK (TTK protein kinase)
- CDC7 (cell division cycle 7)
- KIF20A (kinesin family member 20A)
- LSM2 (LSM2 homolog, U6 small nuclear RNA and mRNA degradation associated)
- NCAPG2 (non-SMC condensin II complex subunit G2)
- ZWINT (ZW10 interacting kinetochore protein)
- GLDC (glycine decarboxylase)
- POLA2 (DNA polymerase alpha 2, accessory subunit)
- CKS2 (CDC28 protein kinase regulatory subunit 2)
- FANCI (FA complementation group I)
- KPNA2 (karyopherin subunit alpha 2)
- PDSS1 (decaprenyl diphosphate synthase subunit 1)
- MAK16 (MAK16 homolog)
- WDR43 (WD repeat domain 43)
- PLK1 (polo like kinase 1)
- HMGN2 (high mobility group nucleosomal binding domain 2)
- FBXO5 (F-box protein 5)
- MCCC2 (methylcrotonyl-CoA carboxylase subunit 2)
- POLE2 (DNA polymerase epsilon 2, accessory subunit)
- RFC3 (replication factor C subunit 3)
- DCK (deoxycytidine kinase)
- ASF1B (anti-silencing function 1B histone chaperone)
- SREK1 (splicing regulatory glutamic acid and lysine rich protein 1)
- TPX2 (TPX2 microtubule nucleation factor)
- ESD (esterase D)
- BLMH (bleomycin hydrolase)
- RUVBL1 (RuvB like AAA ATPase 1)
- HJURP (Holliday junction recognition protein)
- SLC25A10 (solute carrier family 25 member 10)
- BZW2 (basic leucine zipper and W2 domains 2)
- UBXN8 (UBX domain protein 8)
- TRIP13 (thyroid hormone receptor interactor 13)
- RACGAP1 (Rac GTPase activating protein 1)
- DTL (denticleless E3 ubiquitin protein ligase adapter)
- STMN1 (stathmin 1)
- MRPS7 (mitochondrial ribosomal protein S7)
- CYCS (cytochrome c, somatic)
- HADH (hydroxyacyl-CoA dehydrogenase)
- PRC1 (protein regulator of cytokinesis 1)
- SDHB (succinate dehydrogenase complex iron sulfur subunit B)
- CCNG1 (cyclin G1)
- DBF4 (DBF4-CDC7 kinase regulatory subunit)
- ASPSCR1 (ASPSCR1 tether for SLC2A4, UBX domain containing)
- DHFR (dihydrofolate reductase)
- PNPO (pyridoxamine 5'-phosphate oxidase)
- TRMT5 (tRNA methyltransferase 5)
- SNRNP25 (small nuclear ribonucleoprotein U11/U12 subunit 25)
- PTDSS1 (phosphatidylserine synthase 1)
- RNFT1-DT (RNFT1 divergent transcript)
- DCTPP1 (dCTP pyrophosphatase 1)
- SDHAF3 (succinate dehydrogenase complex assembly factor 3)

Set: CRCGN015_MCF10A_48H:J17
n-(1-naphthyl)ethylenediamine.2hcl 33.66 um perturbation at 48 h in MCF10A (Carcinogenome)
